Organism: Homo sapiens
Source: Enrichr library LINCS L1000 Chem Pert
Set type: genes differentially expressed after treatment with a drug or compound
Resource: https://clue.io/

Up-regulated or higher (132):
CDHR1, CPA4, AMDHD2, ATP6V1E1, NPPB, ASMTL, BATF, ATP6V0E2, UBQLN2, COG7, HSPH1, ALDOB, C6orf62, HNF4G, LAP3, LYRM1, ATP2A2, GAPDH, BNC2, JUN, SMC1A, HSP90B1, CLU, ERLIN1, ASRGL1,
ADH5, SH3BP5, GPC1, MAIP1, PTGDR, B9D2, NALF1, P4HA2, DSG2, CCND2, SLC35A1, MIA2, NREP, JPT2, PRKAR1B, ELAC2, ACTG1, TMEM258, DVL1, DGCR11, ANKRD10, DCAF10, COPZ2, HSD17B11, DICER1,
DRAM1, CPD, DNAH9, CASKIN2, ADCYAP1, C2CD5, FERRY3, HEMK1, SSBP2, CRY2, AKAP9, DTL, FGF5, CFH, BSPRY, CALM3, POU5F1P4, CSF3R, C11orf71, CENPI, PTK2B, CEP68, ARHGAP44, FOXC2, AKAP8L,
CYP46A1, ERG, CD99, HERC6, NOP16, EI24, NPM1, TSR3, FLAD1, CDC40, H2AC11, C11ORF48, MELK, EIF3M, CLDN7, IGHM, KLHL21, REG1CP, CD40, UBE2C, ASB4, CYLD, EP300, AURKA, BAHCC1,
ZNF586, UBE3B, ZC3H7B, ART3, ANXA2P1, TRIM13, ANKRD12, CCR9, LOXL1, CD81, FAM149B1, CYP2W1, FBXL12, PKP3, DR1, RITA1, ANXA2P2, FOXRED2, ODR4, DDX18, MPC2, CELF2, SYNGR3, AGER, ERGIC3,
UTP25, CLN3, FNBP1, HOMER2, CCL25, AP2S1, STIMATE

Down-regulated or lower (79):
- ARHGEF12 (Rho guanine nucleotide exchange factor 12)
- NCAPD3 (non-SMC condensin II complex subunit D3)
- ZNF79 (zinc finger protein 79)
- ALDOC (aldolase, fructose-bisphosphate C)
- YRDC (yrdC N6-threonylcarbamoyltransferase domain containing)
- FBXO11 (F-box protein 11)
- ZNHIT2 (zinc finger HIT-type containing 2)
- ZNF783 (zinc finger protein 783)
- CD3G (CD3 gamma subunit of T-cell receptor complex)
- CEACAM7 (CEA cell adhesion molecule 7)
- CCDC33 (coiled-coil domain containing 33)
- EGFR (epidermal growth factor receptor)
- ZNF787 (zinc finger protein 787)
- CMKLR1 (chemerin chemokine-like receptor 1)
- CNOT4 (CCR4-NOT transcription complex subunit 4)
- ALDH9A1 (aldehyde dehydrogenase 9 family member A1)
- GPX1 (glutathione peroxidase 1)
- ZNHIT6 (zinc finger HIT-type containing 6)
- ADK (adenosine kinase)
- ALDOA (aldolase, fructose-bisphosphate A)
- ZSCAN12 (zinc finger and SCAN domain containing 12)
- DCP1A (decapping mRNA 1A)
- CHRD (chordin)
- IL6 (interleukin 6)
- ELK4 (ETS transcription factor ELK4)
- ABCC8 (ATP binding cassette subfamily C member 8)
- BCL6 (BCL6 transcription repressor)
- TLE1 (TLE family member 1, transcriptional corepressor)
- GPR88 (G protein-coupled receptor 88)
- GABPB1 (GA binding protein transcription factor subunit beta 1)
- JMJD6 (jumonji domain containing 6, arginine demethylase and lysine hydroxylase)
- GRK3 (G protein-coupled receptor kinase 3)
- ABCG1 (ATP binding cassette subfamily G member 1)
- ARL1 (ARF like GTPase 1)
- DSP (desmoplakin)
- VCAN (versican)
- PRUNE1 (prune exopolyphosphatase 1)
- ZNF451 (zinc finger protein 451)
- TSPAN3 (tetraspanin 3)
- AGR2 (anterior gradient 2, protein disulphide isomerase family member)
- ASB8 (ankyrin repeat and SOCS box containing 8)
- CLINT1 (clathrin interactor 1)
- ARID5B (AT-rich interaction domain 5B)
- GNPAT (glyceronephosphate O-acyltransferase)
- CCL22 (C-C motif chemokine ligand 22)
- ADAM3A (ADAM metallopeptidase domain 3A (pseudogene))
- COPB2 (coat protein complex I subunit beta 2)
- STAT5B (signal transducer and activator of transcription 5B)
- CTNNA1 (catenin alpha 1)
- ANO10 (anoctamin 10)
- ADO (2-aminoethanethiol dioxygenase)
- DYRK1B (dual specificity tyrosine phosphorylation regulated kinase 1B)
- NPY4R (neuropeptide Y receptor Y4)
- CLEC1B (C-type lectin domain family 1 member B)
- NRXN2 (neurexin 2)
- CCDC40 (coiled-coil domain 40 molecular ruler complex subunit)
- ABCC6 (ATP binding cassette subfamily C member 6)
- ANKHD1 (ankyrin repeat and KH domain containing 1)
- FAM114A2 (family with sequence similarity 114 member A2)
- GM2A (ganglioside GM2 activator)
- ZNHIT3 (zinc finger HIT-type containing 3)
- ATP6V1D (ATPase H+ transporting V1 subunit D)
- ATP8B4 (ATPase phospholipid transporting 8B4 (putative))
- ATP6V0C (ATPase H+ transporting V0 subunit c)
- EED (embryonic ectoderm development)
- B4GALT7 (beta-1,4-galactosyltransferase 7)
- NUP188 (nucleoporin 188)
- COMT (catechol-O-methyltransferase)
- CTTN (cortactin)
- ASGR1 (asialoglycoprotein receptor 1)
- PLEKHH3 (pleckstrin homology, MyTH4 and FERM domain containing H3)
- DNAH6 (dynein axonemal heavy chain 6)
- FFAR2 (free fatty acid receptor 2)
- ZYX (zyxin)
- EPB41L4B (erythrocyte membrane protein band 4.1 like 4B)
- TUBB6 (tubulin beta 6 class V)
- SPAG7 (sperm associated antigen 7)
- DCPS (decapping enzyme, scavenger)
- CD4 (CD4 molecule)

Gene list: CPC006 MCF7 6H-arachidonyl trifluoro-methyl ketone-80.0
